FOXA1 OE HUMAN GSE49153 CREEDSID GENE 2965 DOWN
Homo sapiens, ChEA3 benchmark signatures

Content: genes that go down after a single transcription factor is knocked out, knocked down or overexpressed (GEO study)

Genes (274):
A4GNT, ABHD16B, AGAP2, AIP, ALAD, ALPP, AOC4P, AP5S1, APLNR, AQP7, ARHGAP10, ARHGAP15, ARHGEF2, ASB10, ASCL2, ASH1L, ATG10, AZGP1, B3GALT2, B3GNT6, BCRP3, BLVRB, BLZF1, BMAL2, BOLA2B,
BRINP2, BSND, BSPRY, BTF3P11, C1RL-AS1, CALR3, CARHSP1, CCDC144NL, CCDC146, CCDC28A, CCDC88A, CD99, CDC26, CDH11, CEL, CFLAR, CHCHD5, CHMP2A, CHRNA3, CHRNA5, CILP2, CIMIP2B, CLDN4, CLPSL2, CORO1A,
COX14, CSN2, CYB5R2, CYRIA, DAZ1, DCAF4, DDIT3, DDX51, DEFB123, DENR, DGCR6L, DIO3, DNM1P35, DUSP19, DYNLL2, ECSIT, EDN2, ENO1-AS1, EPX, FAM223B, FAM24B, FBXL4, FCAR, FICD, FOXI3,
FPR1, GABARAP, GABRA2, GAD2, GAGE12E, GAGE8, GIP, GPR22, GRID1-AS1, GSTO2, GTF2A1L, GZMB, H2AC25, H2BC10, HACD4, HAUS2, HDAC11, HEXIM2, HLA-DMA, HMHB1, HSD17B1, IFI27, IFI6, IFITM2, IL1RAPL1,
IRX6, ISG15, ISG20, ITCH-IT1, ITPK1-AS1, JAM2, KCNK16, KCNMB1, KRT19, KRTAP19-7, KRTAP22-2, KRTAP4-3, KRTAP9-1, KRTCAP2, LAMC3, LATS2, LBP, LCA5L, LETR1, LGI4, LMOD3, LOX, LPO, LRATD1, LRRC37BP1,
LRRFIP1, LY96, LYRM4, M1AP, MAGEB6, MAGT1, MANCR, MCMDC2, MEPCE, MIMS1, MIR1207, MIR128-1, MIR1281, MIR1302-8, MIR192, MIR221, MIR23A, MIR26A1, MIR26A2, MIR297, MIR323A, MIR371A, MIR373, MIR374B, MIR494,
MIR526A2, MIR548I2, MIR670, MIR95, MT1F, MT2A, MTTP, MXD3, NDNF, NDST4, NDUFA7, NHERF4, NLGN4Y, NLRP8, NLRX1, NRDE2, NT5C1A, NUDCD1, NUDT14, NUPR1, OR10C1, OR10H1, OR2K2, OR2T33, OR4P4,
OR52B2, OR6N1, OR8B12, OR8B8, OXLD1, P2RX5, P3H4, PAFAH2, PCAT4, PDGFRL, PEX11G, PFDN2, PGC, PGRMC2, PLD5, PPIEL, PPP1R2C, PPP5C, PRAC2, PRF1, PROP1, PRR34, PSG9, PSKH2, QTGAL,
RAB36, RAB39A, RAMP1, RBMXL3, RBP1, RETREG3, RGS18, RGS2, RINL, RNASE10, RND1, ROBO3, RPL23AP7, S100P, SAMD8, SAP30, SECTM1, SERTAD4BP, SHROOM4, SIDT1, SLC25A47, SLC29A3, SLC34A1, SLC39A2, SLC51A,
SLC71A3P, SLC7A4, SLPI, SMTNL1, SNF8, SNORA60, SNORD15B, SNORD41, SPANXN1, SPANXN3, SPICE1, SRRM4, TDRD1, TDRD5, TELO2, TFF2, TGFBI, TGIF2LX, TLR4, TM4SF18, TMBIM1, TMED1, TMEM222, TNFSF15, TNNT1,
TOB2, TOB2P1, TRAPPC6A, TRIM72, TTTY16, TTTY4, UBALD2, USP49, VCX, VCX2, VCX3B, VCY, VTRNA1-2, VWA7, WDR5B, ZFPL1, ZNF385D, ZNF431, ZNF557, ZNF581, ZNF705G, ZNF738, ZNF786, ZPBP
